Organism: Homo sapiens
Source: Harmonizome dataset Tahoe Therapeutics Tahoe 100M Perturbation Atlas
Set type: drug perturbation
Association: gene-drug perturbation associations by differential expression of gene following drug perturbation
Measurement: gene expression by RNA-seq

Increased expression (100):
AKAP12, ITPR2, EGR1, MT2A, YBX3, RPS3, HSP90AA1, TMSB10, POTEF, RPL37A, RAD51B, AFF3, MCL1, IFI6, HLA-B, RPS12, TPI1, RPL37, STC1, SFPQ, AEBP2, SHC1, PCBP2, RPS17, VIM,
MTHFD1L, RPL9, RPL23, PITPNC1, RIMS2, TPT1, MDGA2, TUBA1B, HLA-A, BNIP3L, PRH1, BRD2, KCNMA1, EGFR, HELZ2, HIVEP2, EIF5B, RPS19, GBE1, ACTN1, RPS8, WWOX, PFN1, RPL11, RPS14,
RAB7A, TUBB4B, EIF4G3, RPS27, HMGA2, BRD4, RPL27, OSMR, NFKBIA, RPL31, B2M, ZSWIM6, AKAP9, C6orf62, RPS4X, SRSF5, SHANK2, RPL36, ATXN1, EIF5, MSN, RPL26, DOCK5, NDRG1, ACTG1,
S100A11, TANC2, EIF2AK2, PTPRN2, THSD4, TAPBP, SEM1, POMP, PDE4D, BPTF, NTSR1, INTS6, HNRNPC, NLGN1, RPL35A, TPM2, FMNL2, CCNL1, RPS13, HDGF, EPC2, IER2, ENO2, KMT2D, TCIM

Decreased expression (100):
HSPA5, TXNRD1, TFPI2, HSP90B1, GRAMD1B, OGA, KDM3A, PRKDC, XPO1, PABPC1, CCND2, PTMA, H1-0, AHNAK, HSP90AB1, PHIP, ACTR2, CANX, CAPZA1, BBX, UBE2H, TRIO, GNAS, PGK1, CSDE1,
PPFIA1, LRPPRC, RBM39, ZFR, ARFGEF2, POLR2A, SINHCAF, ASH1L, ZFAND3, NPM1, RAD21, RTN4, MARCHF6, CALM2, NCAPD2, APP, YWHAZ, EML4, PPP2R5E, KMT2A, ADGRG6, MKLN1, NIPBL, TLK1, DYNC1H1,
SMCHD1, MORF4L2, RAB10, SRPK2, RICTOR, ADAR, YES1, NUFIP2, PPP6R3, STAU1, ARID2, SEMA3C, KIF5B, HIF1A, KCMF1, CSE1L, EIF4B, PHF21A, MEMO1, TAX1BP1, NCOR1, TMEM123, IGF2BP3, UBE2K, SPAG9,
GATAD2B, SEPTIN7, SNRNP200, ANXA2, ZNF217, ATXN2, PAN3, MED13L, RASAL2, TUBB, FBXO11, NPEPPS, SRGAP1, TRIM33, PDIA4, TAS2R14, BRWD1, DENND5B, IGF1R, WNK1, BRWD3, RHEB, TAOK1, CDYL, COPB2

Set: 18β-Glycyrrhetinic acid_NCI-H23
18β-Glycyrrhetinic acid perturbation in NCI-H23 cell line (Tahoe Therapeutics)
